# LYL1

Organism: Homo sapiens
Source: Harmonizome dataset CM4AI KOLF21J CRISPRi Gene Perturbation Atlas
Set type: gene perturbation
Association: gene-gene perturbation associations by differential expression of gene A following perturbation of gene B
Measurement: gene expression by RNA-seq

lymphoblastic leukemia associated hematopoiesis regulator 1. This gene represents a basic helix-loop-helix transcription factor. The encoded protein may play roles in blood vessel maturation and hematopoeisis. A translocation between this locus and the T cell receptor beta locus (GeneID 6957) on chromosome 7 has been associated with acute lymphoblastic leukemia. [provided by RefSeq, Sep 2010] (NCBI Entrez Gene Database, 4066)

Increased expression (260):
PCDHA3, RXFP4, CTRC, ALOX15, SPINK4, CABP4, NANOS3, TMEM176A, PRELP, AKR1C2, PGAM4, SLC35G5, SLC26A4, OR52H1, MS4A4A, ISM2, RAET1G, RNF151, COL19A1, SIX2, UPK3A, MYBPHL, SLC5A9, CCSER2, USP26,
SCGN, MILR1, KRT23, MROH2B, OC90, DLL4, PNOC, SLC37A2, AVP, PTGS1, LGALS4, OR4D9, TECTB, PODN, OR13C4, SENP1, NRROS, UPB1, RASSF10, IQCJ, OR2AG1, TKTL1, FFAR4, TYRP1, BATF,
PBOV1, SLC23A3, BIRC3, WFDC11, CSNK2A2IP, FMOD, KLB, TMEM40, ASB5, MYL10, LY6H, SELL, ZNF705D, CSAG2, HNF1A, NPIPB8, KRT81, RD3, TCERG1L, LY6S, CLEC20A, CFAP107, KASH5, RTL9, HTD2,
PROP1, SOHLH1, BNC1, RCVRN, RHCG, GDF9, LRRC70, IL5, DMBX1, TMEM235, PTP4A1, CALCA, MAG, CLEC3A, LRTM3, CLDN5, TUBA3D, TMIE, OVOL3, TLR1, AWAT2, SHC4, PLEK2, TAS1R2, STARD6,
PLD4, SAA4, PLB1, PRR18, SEMA3G, RNF113B, BHLHA9, PCDHA5, CD33, SUN5, A3GALT2, ITGBL1, CCL27, PRTN3, PRSS38, SI, SIGLEC11, CH25H, PDCD1LG2, NPPA, PCDHGB1, ALOX15B, SHOX, AGR2, OR4D2,
SLFN12L, ANKRD62, KCNC2, ZP2, CA5A, MRLN, SMIM18, TMEM204, C16orf78, PSKH2, MAB21L3, KLK2, EGR2, C2CD4A, SLC22A24, CNGB3, PTPN22, OR1M1, POF1B, F5, KCNV1, KCNS1, C11orf96, S100Z, CTAGE9,
CYP2A6, SLCO2B1, FBXO40, UBXN10, PRG2, ANGPTL4, SSX1, OR56B1, LMX1A, LMX1B, WNT4, ESPNL, ABCD2, AHSG, STRC, SYCE1, OR6B1, AICDA, IRX1, DLEC1, C5orf46, GALNT5, GJC2, CEACAM20, GALNT15,
HLA-G, LDLRAD1, CSF1R, NACA2, ROM1, OR52N2, TECRL, NYX, ACKR1, POU4F3, RERGL, CLCA1, GYPC, CPM, LRRC47, GABRG1, REDIC1, GRWD1, ZNF319, FOXL2NB, ATG4D, GPC5, PPIH, MAPRE3, PTPN13,
CREBZF, PML, ACTR1B, SCAF4, FZD1, LAMB3, H2BC1, LCT, GAGE10, TNFRSF19, CC2D2A, DUSP10, TMEM232, APELA, MEF2A, SYT15B, KIF3C, DRAXIN, EMCN, ANKRD44, AKIRIN1, SAYSD1, RGPD6, CXorf65, ZFP91,
ICA1L, ADIPOR2, PLPBP, METTL3, UBL5, ZNF587B, FBXO17, TSC22D3, PLSCR2, NEK4, BRINP2, GABRA4, ABCA12, C19orf73, C1orf202, CTSO, ASH2L, BRWD3, MPND, PAXIP1, ZNF568, ROGDI, BRD3OS, STAU2, SLC37A4,
ZNF611, NELL2, CIBAR1, TRPV2, TAS2R4, SAMHD1, COPE, RNF32, HS6ST1, KCNIP4

Decreased expression (99):
- PAX6 (paired box 6)
- ARHGEF38 (Rho guanine nucleotide exchange factor 38)
- CCDC83 (coiled-coil domain containing 83)
- BTBD19 (BTB domain containing 19)
- KCNT1 (potassium sodium-activated channel subfamily T member 1)
- ANPEP (alanyl aminopeptidase, membrane)
- PPP1R3E (protein phosphatase 1 regulatory subunit 3E)
- STRIT1 (small transmembrane regulator of ion transport 1)
- MLANA (melan-A)
- OSTN (osteocrin)
- GATA4 (GATA binding protein 4)
- PRR22 (proline rich 22)
- TACSTD2 (tumor associated calcium signal transducer 2)
- CATSPER3 (cation channel sperm associated 3)
- QRFPR (pyroglutamylated RFamide peptide receptor)
- PDZD9 (PDZ domain containing 9)
- SOX12 (SRY-box transcription factor 12)
- SACK1A (scaffolding CK1 anchoring protein A)
- SLC39A4 (solute carrier family 39 member 4)
- RFPL2 (ret finger protein like 2)
- CXCL1 (C-X-C motif chemokine ligand 1)
- PRODH (proline dehydrogenase 1)
- TNS4 (tensin 4)
- CFAP99 (cilia and flagella associated protein 99)
- RPRM (reprimo, TP53 dependent G2 arrest mediator homolog)
- ACLY (ATP citrate lyase)
- DRC1 (dynein regulatory complex subunit 1)
- H1-6 (H1.6 linker histone, cluster member)
- LINC02798 (long independently transcribed non-coding RNA 2798)
- CDCA7 (cell division cycle associated 7)
- TTLL13 (tubulin tyrosine ligase like 13)
- RTL5 (retrotransposon Gag like 5)
- SDS (serine dehydratase)
- INCA1 (inhibitor of CDK, cyclin A1 interacting protein 1)
- UBE2L5 (ubiquitin conjugating enzyme E2 L5)
- SLC38A7 (solute carrier family 38 member 7)
- SMIM31 (small integral membrane protein 31)
- GOLGA6L7 (golgin A6 family like 7)
- H3-7 (H3.7 histone (putative))
- MAGIX (MAGI family member, X-linked)
- MAP3K4-AS1 (MAP3K4 antisense RNA 1)
- SPTBN5 (spectrin beta, non-erythrocytic 5)
- OR56A4 (olfactory receptor family 56 subfamily A member 4)
- OTP (orthopedia homeobox)
- TESPA1 (thymocyte expressed, positive selection associated 1)
- NOX3 (NADPH oxidase 3)
- C2orf72 (chromosome 2 open reading frame 72)
- SLC6A12 (solute carrier family 6 member 12)
- SRM (spermidine synthase)
- CEACAM1 (CEA cell adhesion molecule 1)
- PTCHD4 (patched domain containing 4)
- NGF (nerve growth factor)
- CLSTN3 (calsyntenin 3)
- ELN (elastin)
- COA3 (cytochrome c oxidase assembly factor 3)
- RUVBL1 (RuvB like AAA ATPase 1)
- DARS2 (aspartyl-tRNA synthetase 2, mitochondrial)
- MRTFA (myocardin related transcription factor A)
- ATP4A (ATPase H+/K+ transporting subunit alpha)
- CNTN3 (contactin 3)
- MYEF2 (myelin expression factor 2)
- DDA1 (DET1 and DDB1 associated 1)
- CSRNP1 (cysteine and serine rich nuclear protein 1)
- APOA1 (apolipoprotein A1)
- SLC41A3 (solute carrier family 41 member 3)
- TMEM150A (transmembrane protein 150A)
- NTHL1 (nth like DNA glycosylase 1)
- CCDC169 (coiled-coil domain containing 169)
- CCNF (cyclin F)
- EXO1 (exonuclease 1)
- NLRC4 (NLR family CARD domain containing 4)
- ZFP2 (ZFP2 zinc finger protein)
- EPHB1 (EPH receptor B1)
- PPP2R3A (protein phosphatase 2 regulatory subunit B''alpha)
- MGA (MAX dimerization protein MGA)
- SLC6A8 (solute carrier family 6 member 8)
- ARID5A (AT-rich interaction domain 5A)
- KCNA3 (potassium voltage-gated channel subfamily A member 3)
- PLEKHD1 (pleckstrin homology and coiled-coil domain containing D1)
- AKR1A1 (aldo-keto reductase family 1 member A1)
- MAML2 (mastermind like transcriptional coactivator 2)
- LZTS1 (leucine zipper tumor suppressor 1)
- TSKS (testis specific serine kinase substrate)
- PHF12 (PHD finger protein 12)
- PITPNM1 (phosphatidylinositol transfer protein membrane associated 1)
- CAMLG (calcium modulating ligand)
- VCP (valosin containing protein)
- GTF3A (general transcription factor IIIA)
- PCMT1 (protein-L-isoaspartate (D-aspartate) O-methyltransferase)
- BCL10 (BCL10 immune signaling adaptor)
- FCHSD2 (FCH and double SH3 domains 2)
- BST2 (bone marrow stromal cell antigen 2)
- GABRA5 (gamma-aminobutyric acid type A receptor subunit alpha5)
- ZNF723 (zinc finger protein 723)
- DNAJC14 (DnaJ heat shock protein family (Hsp40) member C14)
- THAP11 (THAP domain containing 11)
- DTX4 (deltex E3 ubiquitin ligase 4)
- HES1 (hes family bHLH transcription factor 1)
- NCBP1 (nuclear cap binding protein subunit 1)
